Gene set: CPC015 NPC 24H-lovastatin-10.0
Species: Homo sapiens
Database: Enrichr library LINCS L1000 Chem Pert
Set type: genes differentially expressed after treatment with a drug or compound
Resource: https://clue.io/

Up-regulated or higher (45):
- ABCC3 (ATP binding cassette subfamily C member 3)
- ABL1 (ABL proto-oncogene 1, non-receptor tyrosine kinase)
- AFM (afamin)
- AICDA (activation induced cytidine deaminase)
- AKR7A2 (aldo-keto reductase family 7 member A2)
- AMT (aminomethyltransferase)
- AMZ2 (archaelysin family metallopeptidase 2)
- AP3S2 (adaptor related protein complex 3 subunit sigma 2)
- ARHGAP28 (Rho GTPase activating protein 28)
- BATF (basic leucine zipper ATF-like transcription factor)
- BAX (BCL2 associated X, apoptosis regulator)
- BLNK (B cell linker)
- BLOC1S1 (biogenesis of lysosomal organelles complex 1 subunit 1)
- CA12 (carbonic anhydrase 12)
- CACNA1D (calcium voltage-gated channel subunit alpha1 D)
- CAPNS1 (calpain small subunit 1)
- CAPRIN1 (cell cycle associated protein 1)
- CASQ2 (calsequestrin 2)
- CBFA2T2 (CBFA2/RUNX1 partner transcriptional co-repressor 2)
- CDC20 (cell division cycle 20)
- CFAP45 (cilia and flagella associated protein 45)
- CHMP6 (charged multivesicular body protein 6)
- CIZ1 (CDKN1A interacting zinc finger protein 1)
- CLEC7A (C-type lectin domain containing 7A)
- CLPX (caseinolytic mitochondrial matrix peptidase chaperone subunit X)
- CLTA (clathrin light chain A)
- CRISP3 (cysteine rich secretory protein 3)
- CRK (CRK proto-oncogene, adaptor protein)
- DHRS12 (dehydrogenase/reductase 12)
- DLGAP4 (DLG associated protein 4)
- EDEM2 (ER degradation enhancing alpha-mannosidase like protein 2)
- EIF5A (eukaryotic translation initiation factor 5A)
- EP400 (E1A binding protein p400)
- FMO2 (flavin containing dimethylaniline monoxygenase 2)
- GMNN (geminin DNA replication inhibitor)
- GRWD1 (glutamate rich WD repeat containing 1)
- IGFBP1 (insulin like growth factor binding protein 1)
- IGFBP2 (insulin like growth factor binding protein 2)
- MIA2 (MIA SH3 domain ER export factor 2)
- MSH6 (mutS homolog 6)
- NAXD (NAD(P)HX dehydratase)
- NOTCH1 (notch receptor 1)
- RPL39L (ribosomal protein L39 like)
- SPP1 (secreted phosphoprotein 1)
- ZNF91 (zinc finger protein 91)

Down-regulated or lower (28):
JPT2, DBI, RARB, EPS8, NEU2, PMP22, CALHM2, NR2F6, PPP2R5D, PMPCA, SFRP1, NSDHL, COPZ1, MIS18A, OSM, INF2, TBC1D1, ST3GAL6, FAM234B, KRT5, DYNC1LI2, P2RY2, DDX28, PNLIPRP2, CORO1A,
ITGB3, SOX11, AFF1
